Organism: Homo sapiens
Source: Harmonizome dataset Tahoe Therapeutics Tahoe 100M Perturbation Atlas
Set type: drug perturbation
Association: gene-drug perturbation associations by differential expression of gene following drug perturbation
Measurement: gene expression by RNA-seq

Increased expression (100):
- LMO7 (LIM domain 7)
- B2M (beta-2-microglobulin)
- LCN2 (lipocalin 2)
- SPTBN1 (spectrin beta, non-erythrocytic 1)
- SMAD3 (SMAD family member 3)
- FTH1 (ferritin heavy chain 1)
- LRCH1 (leucine rich repeats and calponin homology domain containing 1)
- GAPDH (glyceraldehyde-3-phosphate dehydrogenase)
- AREG (amphiregulin)
- TSC22D1 (TSC22 domain family member 1)
- ANXA2 (annexin A2)
- ACTG1 (actin gamma 1)
- HLA-B (major histocompatibility complex, class I, B)
- MYO1E (myosin IE)
- DSCAM (DS cell adhesion molecule)
- HSP90B1 (heat shock protein 90 beta family member 1)
- PKM (pyruvate kinase M1/2)
- CALR (calreticulin)
- PABPC1 (poly(A) binding protein cytoplasmic 1)
- GCLC (glutamate-cysteine ligase catalytic subunit)
- TPT1 (tumor protein, translationally-controlled 1)
- FTL (ferritin light chain)
- SRRM2 (serine/arginine repetitive matrix 2)
- SIPA1L2 (signal induced proliferation associated 1 like 2)
- HSP90AA1 (heat shock protein 90 alpha family class A member 1)
- AKAP13 (A-kinase anchoring protein 13)
- SLC2A1 (solute carrier family 2 member 1)
- EZR (ezrin)
- YWHAZ (tyrosine 3-monooxygenase/tryptophan 5-monooxygenase activation protein zeta)
- FAT1 (FAT atypical cadherin 1)
- RPL19 (ribosomal protein L19)
- LOC102724023 (glutamine amidotransferase class 1 domain containing 3B)
- EXT1 (exostosin glycosyltransferase 1)
- EFNB2 (ephrin B2)
- PPP1R15A (protein phosphatase 1 regulatory subunit 15A)
- SDC4 (syndecan 4)
- B4GALT5 (beta-1,4-galactosyltransferase 5)
- UBC (ubiquitin C)
- LDHA (lactate dehydrogenase A)
- HLA-C (major histocompatibility complex, class I, C)
- ITGA2 (integrin subunit alpha 2)
- ARHGAP5 (Rho GTPase activating protein 5)
- PRRC2C (proline rich coiled-coil 2C)
- EEF2 (eukaryotic translation elongation factor 2)
- PADI1 (peptidyl arginine deiminase 1)
- CTSB (cathepsin B)
- EIF1 (eukaryotic translation initiation factor 1)
- SFTPA2 (surfactant protein A2)
- ZC3H13 (zinc finger CCCH-type containing 13)
- PTMA (prothymosin alpha)
- EGR1 (early growth response 1)
- ASPH (aspartate beta-hydroxylase)
- HLA-A (major histocompatibility complex, class I, A)
- KRT18 (keratin 18)
- RUNX1 (RUNX family transcription factor 1)
- FOSB (FosB proto-oncogene, AP-1 transcription factor subunit)
- EREG (epiregulin)
- ERN1 (endoplasmic reticulum to nucleus signaling 1)
- RPL7A (ribosomal protein L7a)
- AHI1 (Abelson helper integration site 1)
- DNAJC15 (DnaJ heat shock protein family (Hsp40) member C15)
- P4HB (prolyl 4-hydroxylase subunit beta)
- MAP7 (microtubule associated protein 7)
- GFPT1 (glutamine--fructose-6-phosphate transaminase 1)
- MGAT5 (alpha-1,6-mannosylglycoprotein 6-beta-N-acetylglucosaminyltransferase)
- KRT8 (keratin 8)
- SHB (SH2 domain containing adaptor protein B)
- PGK1 (phosphoglycerate kinase 1)
- KLF5 (KLF transcription factor 5)
- PDZD8 (PDZ domain containing 8)
- DNAJC3 (DnaJ heat shock protein family (Hsp40) member C3)
- FHL2 (four and a half LIM domains 2)
- HSP90AB1 (heat shock protein 90 alpha family class B member 1)
- ENO1 (enolase 1)
- LOC112694756 (uncharaterized LOC112694756)
- SEPTIN9 (septin 9)
- TMED9 (transmembrane p24 trafficking protein 9)
- STK24 (serine/threonine kinase 24)
- TMSB4X (thymosin beta 4 X-linked)
- POTEF (POTE ankyrin domain family member F)
- CTBP2 (C-terminal binding protein 2)
- RPL26 (ribosomal protein L26)
- TNFRSF21 (TNF receptor superfamily member 21)
- EIF4A1 (eukaryotic translation initiation factor 4A1)
- PDIA3 (protein disulfide isomerase family A member 3)
- RPS6 (ribosomal protein S6)
- YBX3 (Y-box binding protein 3)
- TJP1 (tight junction protein 1)
- EPCAM (epithelial cell adhesion molecule)
- TMEM65 (transmembrane protein 65)
- ABHD2 (abhydrolase domain containing 2, acylglycerol lipase)
- NPM1 (nucleophosmin 1)
- APP (amyloid beta precursor protein)
- TMC5 (transmembrane channel like 5)
- RPL23 (ribosomal protein L23)
- DHRS3 (dehydrogenase/reductase 3)
- PERP (p53 apoptosis effector related to PMP22)
- ATP11A (ATPase phospholipid transporting 11A)
- RPS17 (ribosomal protein S17)
- TIPARP (TCDD inducible poly(ADP-ribose) polymerase)

Decreased expression (100):
- LYZ (lysozyme)
- EPSTI1 (epithelial stromal interaction 1)
- NPSR1 (neuropeptide S receptor 1)
- SYNE2 (spectrin repeat containing nuclear envelope protein 2)
- RIGI (RNA sensor RIG-I)
- RABGAP1L (RAB GTPase activating protein 1 like)
- GMDS (GDP-mannose 4,6-dehydratase)
- STAT1 (signal transducer and activator of transcription 1)
- XAF1 (XIAP associated factor 1)
- PARP14 (poly(ADP-ribose) polymerase family member 14)
- BTBD9 (BTB domain containing 9)
- TSHZ2 (teashirt zinc finger homeobox 2)
- PLSCR1 (phospholipid scramblase 1)
- MAML2 (mastermind like transcriptional coactivator 2)
- DDX60L (DExD/H-box 60 like)
- FNDC3B (fibronectin type III domain containing 3B)
- ZMYND8 (zinc finger MYND-type containing 8)
- IFIT3 (interferon induced protein with tetratricopeptide repeats 3)
- NAALADL2 (N-acetylated alpha-linked acidic dipeptidase like 2)
- RSAD2 (radical S-adenosyl methionine domain containing 2)
- AGAP1 (ArfGAP with GTPase domain, ankyrin repeat and PH domain 1)
- IFIT2 (interferon induced protein with tetratricopeptide repeats 2)
- ARHGEF38 (Rho guanine nucleotide exchange factor 38)
- ARHGAP26 (Rho GTPase activating protein 26)
- CSTPP1 (centriolar satellite-associated tubulin polyglutamylase complex regulator 1)
- SSH2 (slingshot protein phosphatase 2)
- STS (steroid sulfatase)
- DDX60 (DExD/H-box helicase 60)
- ZBTB20 (zinc finger and BTB domain containing 20)
- ABCA1 (ATP binding cassette subfamily A member 1)
- PRKCA (protein kinase C alpha)
- TRIO (trio Rho guanine nucleotide exchange factor)
- PLSCR2 (phospholipid scramblase 2)
- SP100 (SP100 nuclear body protein)
- OAS2 (2'-5'-oligoadenylate synthetase 2)
- GRIN2B (glutamate ionotropic receptor NMDA type subunit 2B)
- N4BP2L2 (NEDD4 binding protein 2 like 2)
- PATJ (PATJ crumbs cell polarity complex component)
- SYT1 (synaptotagmin 1)
- BABAM2 (BRISC and BRCA1 A complex member 2)
- PMP22 (peripheral myelin protein 22)
- TBL1XR1 (TBL1X/Y related 1)
- RAD51B (RAD51 paralog B)
- EGLN3 (egl-9 family hypoxia inducible factor 3)
- ATP10B (ATPase phospholipid transporting 10B (putative))
- PCED1B (PC-esterase domain containing 1B)
- MECOM (MDS1 and EVI1 complex locus)
- NCOA7 (nuclear receptor coactivator 7)
- PLA2G2A (phospholipase A2 group IIA)
- IFIH1 (interferon induced with helicase C domain 1)
- INPP4B (inositol polyphosphate-4-phosphatase type II B)
- OASL (2'-5'-oligoadenylate synthetase like)
- SAMD12 (sterile alpha motif domain containing 12)
- XRN1 (5'-3' exoribonuclease 1)
- SLC44A1 (solute carrier family 44 member 1)
- IGFBP3 (insulin like growth factor binding protein 3)
- DSCAML1 (DS cell adhesion molecule like 1)
- MX1 (MX dynamin like GTPase 1)
- MED13L (mediator complex subunit 13L)
- MBD5 (methyl-CpG binding domain protein 5)
- POF1B (POF1B actin binding protein)
- EXOC4 (exocyst complex component 4)
- UTY (ubiquitously transcribed tetratricopeptide repeat containing, Y-linked)
- SCARB1 (scavenger receptor class B member 1)
- DGKH (diacylglycerol kinase eta)
- STK39 (serine/threonine kinase 39)
- NKD1 (NKD inhibitor of Wnt signaling pathway 1)
- ACSL3 (acyl-CoA synthetase long chain family member 3)
- CATSPERB (catsper channel auxiliary subunit beta)
- CTSD (cathepsin D)
- CBFA2T2 (CBFA2/RUNX1 partner transcriptional co-repressor 2)
- KDM4C (lysine demethylase 4C)
- PTGR1 (prostaglandin reductase 1)
- PDE4D (phosphodiesterase 4D)
- UBAC2 (UBA domain containing 2)
- PRKG1 (protein kinase cGMP-dependent 1)
- SAMD9 (sterile alpha motif domain containing 9)
- RBM39 (RNA binding motif protein 39)
- PIAS1 (protein inhibitor of activated STAT 1)
- PCCA (propionyl-CoA carboxylase subunit alpha)
- PLCB1 (phospholipase C beta 1)
- NF1 (neurofibromin 1)
- TAS2R14 (taste 2 receptor member 14)
- FBXO39 (F-box protein 39)
- LLGL2 (LLGL scribble cell polarity complex component 2)
- AP3B1 (adaptor related protein complex 3 subunit beta 1)
- LRBA (LPS responsive beige-like anchor protein)
- DIAPH3 (diaphanous related formin 3)
- TMEM62 (transmembrane protein 62)
- ZNF609 (zinc finger protein 609)
- NT5C2 (5'-nucleotidase, cytosolic II)
- GBE1 (1,4-alpha-glucan branching enzyme 1)
- LDLRAD4 (low density lipoprotein receptor class A domain containing 4)
- TCF12 (transcription factor 12)
- CACNA1D (calcium voltage-gated channel subunit alpha1 D)
- ZC3HAV1 (zinc finger CCCH-type containing, antiviral 1)
- GCC2 (GRIP and coiled-coil domain containing 2)
- SCD (stearoyl-CoA desaturase)
- TRIM25 (tripartite motif containing 25)
- SETX (senataxin)

Gene list: IQ 1_COLO 205
IQ 1 perturbation in COLO 205 cell line (Tahoe Therapeutics)
